Organism: Homo sapiens
Source: Enrichr library LINCS L1000 Chem Pert
Set type: genes differentially expressed after treatment with a drug or compound
Resource: https://clue.io/

Up-regulated or higher (51):
TOX3 MMP1 LY75 CIRBP DDX17 H2BC4 MAFF MMP7 IDO1 CCDC92 BTBD3 ETV5 MALT1 HIP1R ATF3 EIF5A SCGB1D2 CD52 GREM1 H2AC6 TFAP2B CGA PRKAR2B PCDH9 DUSP6
DKK3 TSPAN3 TFPI CORO1C CXCL10 CCDC85B CA2 CDKN1A FOLR1 MMP12 FAM171A1 JUND CCN2 RRAGD NR4A3 CCL5 KRT7 MAP1B BLNK PF4 MFAP3L RGS2 FGFR2 TBXA2R CEP15
SCGB2A2

Down-regulated or lower (65):
ADAM12, ADGRG1, AKR1C2, ALDH3A1, ALOX5AP, AP1S1, AQP3, ARHGDIB, C1orf116, C3, CA12, CBR3, CCDC86, CD99, COL4A5, CSTA, ECHDC2, ECM1, EREG, EXOSC4, FKBP11, FLRT2, GALNT12, GUSBP3, HOPX,
HSPB8, HTRA1, ID2, IGFBP3, IGFBP4, IGFBP5, IGFBP7, IGHM, IL1B, ITM2A, JADE2, LIPA, LRRC17, MAGED1, MFAP2, MFAP4, MGP, MLLT11, MOCOS, MS4A3, MYD88, NIBAN1, OLFML3, PRKCD, PRKCH,
RAD23B, RFTN1, RGS5, S100A11, S100A14, S100A4, S100A6, SCNN1A, SELENOP, SFRP4, SPARCL1, SPRR1A, TCFL5, VAMP8, VPS28

Set: LJP008 PC3 24H-I-BET-0.37
